Prestwick-984-6603
Homo sapiens, Harmonizome dataset CMAP Signatures of Differentially Expressed Genes for Small Molecules

Set type: small molecule perturbation
Association: gene-small molecule associations by differential expression of gene following small molecule perturbation
Measurement: gene expression by microarray

Increased expression (99):
- ABCB6 (ATP binding cassette subfamily B member 6 (LAN blood group))
- ACACB (acetyl-CoA carboxylase beta)
- ADGRF5 (adhesion G protein-coupled receptor F5)
- ALK (ALK receptor tyrosine kinase)
- ARHGAP44 (Rho GTPase activating protein 44)
- ASAP3 (ArfGAP with SH3 domain, ankyrin repeat and PH domain 3)
- ATP2B3 (ATPase plasma membrane Ca2+ transporting 3)
- BBC3 (BCL2 binding component 3)
- BCL11B (BCL11 transcription factor B)
- BEAN1 (brain expressed associated with NEDD4 1)
- BMP3 (bone morphogenetic protein 3)
- C1orf116 (chromosome 1 open reading frame 116)
- C1orf54 (chromosome 1 open reading frame 54)
- CCDC87 (coiled-coil domain containing 87)
- CCNP (cyclin P)
- CD2 (CD2 molecule)
- CROCCP3 (CROCC pseudogene 3)
- CRYAB (crystallin alpha B)
- DGKQ (diacylglycerol kinase theta)
- DKFZP434C153
- DYRK1B (dual specificity tyrosine phosphorylation regulated kinase 1B)
- EPAS1 (endothelial PAS domain protein 1)
- EXOSC1 (exosome component 1)
- FOXO4 (forkhead box O4)
- GABBR2 (gamma-aminobutyric acid type B receptor subunit 2)
- GADD45GIP1 (GADD45G interacting protein 1)
- GBP2 (guanylate binding protein 2)
- GGT1 (gamma-glutamyltransferase 1)
- GIMAP5 (GTPase, IMAP family member 5)
- ID4 (inhibitor of DNA binding 4)
- IDS (iduronate 2-sulfatase)
- ING2 (inhibitor of growth family member 2)
- INPP4A (inositol polyphosphate-4-phosphatase type I A)
- IRGC (immunity related GTPase cinema)
- KCNIP1 (potassium voltage-gated channel interacting protein 1)
- KCNJ15 (potassium inwardly rectifying channel subfamily J member 15)
- KCNS1 (potassium voltage-gated channel modifier subfamily S member 1)
- KDM5B (lysine demethylase 5B)
- KIAA0485
- KITLG (KIT ligand)
- KLF3 (KLF transcription factor 3)
- KLHL11 (kelch like family member 11)
- KMO (kynurenine 3-monooxygenase)
- LAIR2 (leukocyte associated immunoglobulin like receptor 2)
- LEFTY1 (left-right determination factor 1)
- LILRB3 (leukocyte immunoglobulin like receptor B3)
- LMTK2 (lemur tail kinase 2)
- LOX (lysyl oxidase)
- LSM14B (LSM family member 14B)
- MATK (megakaryocyte-associated tyrosine kinase)
- MC2R (melanocortin 2 receptor)
- MDM2 (MDM2 proto-oncogene)
- MEGF6 (multiple EGF like domains 6)
- MINAR1 (membrane integral NOTCH2 associated receptor 1)
- MINDY1 (MINDY lysine 48 deubiquitinase 1)
- MUC4 (mucin 4, cell surface associated)
- MUC7 (mucin 7, secreted)
- NAB2 (NGFI-A binding protein 2)
- NACAD (NAC alpha domain containing)
- NEBL (nebulette)
- NNMT (nicotinamide N-methyltransferase)
- NPHS2 (NPHS2 stomatin family member, podocin)
- NTNG1 (netrin G1)
- PAPPA2 (pappalysin 2)
- PARP6 (poly(ADP-ribose) polymerase family member 6)
- PBX2 (PBX homeobox 2)
- PCDH1 (protocadherin 1)
- PCDHB3 (protocadherin beta 3)
- PLK4 (polo like kinase 4)
- POU2F2 (POU class 2 homeobox 2)
- PRKAR1B (protein kinase cAMP-dependent type I regulatory subunit beta)
- RAB40AL (RAB40A like)
- RASL11B (RAS like family 11 member B)
- RPL35A (ribosomal protein L35a)
- RPS6KA6 (ribosomal protein S6 kinase A6)
- RRP12 (ribosomal RNA processing 12 homolog)
- RSPH14 (radial spoke head 14 homolog)
- RUFY3 (RUN and FYVE domain containing 3)
- SCN3B (sodium voltage-gated channel beta subunit 3)
- SFTPD (surfactant protein D)
- SLC2A1 (solute carrier family 2 member 1)
- SLC2A5 (solute carrier family 2 member 5)
- SLC9A7 (solute carrier family 9 member A7)
- SOS2 (SOS Ras/Rho guanine nucleotide exchange factor 2)
- SSX3 (SSX family member 3)
- TAOK2 (TAO kinase 2)
- TBC1D30 (TBC1 domain family member 30)
- THRA (thyroid hormone receptor alpha)
- TJP3 (tight junction protein 3)
- TNFRSF4 (TNF receptor superfamily member 4)
- TRIM3 (tripartite motif containing 3)
- TUT4 (terminal uridylyl transferase 4)
- UAP1L1 (UDP-N-acetylglucosamine pyrophosphorylase 1 like 1)
- UTP14A (UTP14A small subunit processome component)
- VCAN (versican)
- WDR1 (WD repeat domain 1)
- WRNIP1 (WRN helicase interacting protein 1)
- ZC3H7B (zinc finger CCCH-type containing 7B)
- ZNF3 (zinc finger protein 3)

Decreased expression (99):
LYRM9 GPRIN2 CDON HOXA4 NT5M MCC DEAF1 PRF1 ABCA7 DSPP STARD5 RPAP2 ELOA2 INF2 SAYSD1 CABYR ZNF227 ZXDB DMTN EN2 IL12B RBM38 GLS2 DNAJC17 EFNA3
IL7R SLC9A2 ZNF385D PC BATF3 ERN2 VARS1 ZNF816 MUC3B PPT2 MDM4 MXD3 ARHGEF16 FBXL15 TOM1 FUZ IPO13 TXLNG LRP3 ZNF549 RPGRIP1L CMKLR2 KIF13B PHKG2 CBX4
CTDP1 LAMC3 KPNA5 SLC5A2 PTGS2 AFF4 TNFSF9 PYCR1 TTLL7 H2AJ CPAP VASH1 NDRG4 ITGB2 NUBP2 SSBP3 IGSF3 SKA1 SPTBN2 SLC35H1 ZNF286A OSR2 DEF6 WDR4 HAMP
PLD2 LYPD3 OVGP1 SLC27A3 CENPO VASH2 DDN GEMIN8 PLEKHO1 CCDC85C THRAP3 SLC35C1 ZNF747 PGCKA1 EEF2KMT NCS1 SLC4A3 STARD3 OLFML2B PSMB9 GRAMD1C EYA4 OASL SLC2A8
